Organism: Homo sapiens
Source: CM4AI KOLF21J CRISPRi Gene Perturbation Atlas, Harmonizome

Up-regulated genes (225):
PCDHGB4, ANO1, TTC12, FKBP6, NDRG1, IARS2, WDFY4, TPPP3, TRIM67, OOSP4A, PRSS55, ZFR2, CLEC1A, UHRF1, POLR3G, C1orf105, TBC1D3L, GATA2, CLEC2B, GC, RNF148, HES3, KCNC2, TMEM138, TNFRSF14,
GOLGA8Q, PGAM4, ARHGAP20, CALHM1, DRICH1, NOS3, KLK2, NAA25, TYR, GPRIN3, SPTBN5, NPIPB8, SIM1, FGF10, GPR83, TNFRSF19, ANKRD44, FAM177B, C8orf33, LORICRIN, H1-6, DNAH8, OXT, HMGCS2, PCDHAC2,
GAST, CEACAM21, FAM217B, EVPLL, OR6F1, LRRC37A, ZNF460, KCNJ16, GBP6, LILRA6, LMNTD1, MALL, TAT, CYB5R1, OTUD6A, CELF6, SLTM, HERPUD2, MCM6, PSIP1, COPZ2, WDR5B, HBA2, TTC9B, AMBN,
ERBB4, AANAT, SYTL4, CDKN2C, DAPP1, DBX2, TMEM275, ALDOB, KNG1, MEIG1, SLC16A6, FCMR, NOCT, TTLL13, MAGEA11, MUC17, STEAP4, WFDC11, ERLN, IDO1, LRRC10B, SYNE3, LRRC25, MPP4, SNAI3,
ADRB3, PASD1, LHX2, ALDH3B2, IFT52, SIGLEC9, HMGCLL1, TRIM63, ULBP1, NEK10, SAMD3, KCNE4, SCGN, DEFB124, ZMYND10, CIBAR2, SLC4A1, VIT, OR2B6, IL22RA1, SPATA31A1, IGFL3, DRD2, KCNJ15, TEKTL1,
GJA9, OIT3, DCP2, MN1, TOMM20L, CFAP69, SPATA25, C5orf63, OR52N4, CASR, SLC12A4, RSRP1, FATE1, RNF112, C6orf58, ASAH2, OR2H2, TEX13C, CIB4, GYS2, COMP, GATA3, CD300LF, PAX9, RNF19B,
ATP8B2, TMEM217, SAR1A, CNGB1, RLBP1, POU4F1, CFAP65, SESN1, VEGFB, UGT2A1, DEFB109B, FGFBP2, SULT1B1, DNAJC22, RGS8, EMX2, SDR16C5, MYO1G, C2CD4A, PPP1R3G, NOTUM, TFEC, FAM120B, ABHD16B, CSNK1A1L,
SLC6A7, SLCO4C1, EIF4ENIF1, MFAP3L, HECA, PDIA2, SKOR1, TSPO2, SPACDR, TMEM52B, PTPN20, KCNK18, PDCD11, C18orf63, IL17D, DEAF1, GRIN1, HEMGN, LOX, LOXL4, TRIM55, ALG10B, PCDHA6, PNLIPRP3, CFAP157,
DSG3, DRD5, TAS2R19, ERICH6B, SEMA7A, MRPL14, TCIM, SPATA22, OR2AJ1, DKK4, FANK1, OSBPL6, ALK, C11orf16, ACSBG1, LYVE1, AOC1, ERAP2, PTPN22, TOMT, TDO2, TNIP3, VWA7, SLC23A2, AMER3

Silenced gene: FKBP4
